# CPC014 PHH 24H-BRD-K19540840-10.0

Organism: Homo sapiens
Source: Enrichr library LINCS L1000 Chem Pert
Set type: genes differentially expressed after treatment with a drug or compound
Resource: https://clue.io/

Up-regulated or higher (66):
ABI2 AHCYL2 ARHGAP28 ATP2A3 CD3G CD4 CEND1 COL1A2 CPNE6 CPOX DTNA ERC2 HAVCR1 ITGBL1 KCNK15 KRT5 LGR4 MAPKBP1 NOTCH1 NPEPL1 NPHP4 NQO2 PLP1 PLSCR2 PLXDC1
PLXNA1 PLXNB1 PODXL POLR2J POLR3F PPP1R14B PRDM2 PRX QKI RAB11FIP2 REEP4 RFPL2 RFX1 RIMS2 RNASEH2A RPA1 RPL18 RPL31 RREB1 RRP1B SERPINB13 SLC17A2 SLC22A1 SLC29A1 SLC30A10
SLC38A6 SLC38A7 SLC3A2 SNAPC3 SOD2 SOX11 SPINK2 SPPL2B SQLE SRC SRGN SRPK3 SSTR3 VEGFA WSB2 ZYX

Down-regulated or lower (45):
CCL18, CPNE6, EIF3M, ARTN, DHRS2, ANK2, HLA-DMA, APLNR, LINC01565, RNF19A, NUCB2, ATXN7L1, FOSL1, AP3D1, LINC00574, CNPY2, ASGR2, LILRB3, NREP, PMAIP1, HDGFL3, B9D2, FAM120A, GYG2, ADCYAP1,
YME1L1, ATAD2, ANXA11, IFNA2, APOC4, CDC14A, YJU2, PIGB, APOOL, PLSCR1, KYAT3, SLC5A6, RPS6KA1, DPM2, DNAJC6, DPF2, CEBPE, ERG, PPP1R17, CFH
